# Cilostazol_NCI-H1792

Organism: Homo sapiens
Source: Harmonizome dataset Tahoe Therapeutics Tahoe 100M Perturbation Atlas
Set type: drug perturbation
Association: gene-drug perturbation associations by differential expression of gene following drug perturbation
Measurement: gene expression by RNA-seq

Cilostazol perturbation in NCI-H1792 cell line (Tahoe Therapeutics)

Increased expression (100):
MT2A, GAPDH, NAMPT, VEGFA, SERPINE1, SMAD3, TGM2, GPRC5A, NAV2, RPS19, ANGPTL4, CCNL1, HIF1A, EEF2, EEF1A1, DAB2, RPL23, POTEF, HNRNPA1, HAS2, RAB27B, HSP90AA1, RPS6, BNIP3, RUNX1,
ECE1, KLF6, MT1X, G0S2, ITGB1, ICAM1, RPS12, RPL36, RHBDF2, MYO10, MSN, FOSL1, KDM7A, RPS18, MEF2D, ATP5MC2, CEP250, CHD1L, CDCP1, RPLP2, YBX3, SLCO4A1, TLE3, EIF4H, BRD2,
SEC61G, SRRM2, CCNY, IL6, CYB5R3, RPS23, RPL35A, PRKDC, B2M, DUSP5, ATP1A4, RPS13, RPS11, PLAUR, TNFAIP2, MAN2A1, RPL30, GALNT2, INTS1, FAM117B, PPFIBP1, LUC7L3, FAM219A, PLPP3, RPL37A,
SNRNP200, TRA2B, RELA, ARRDC3, CD47, RPS4X, WDR43, MAST4, CCL20, MINK1, FTL, RPL7A, CAMTA1, ERGIC3, MTCH1, PTBP3, HNRNPDL, PSMA7, RPL12, PCBP2, PVR, PELI1, RPL35, RPS17, LUZP1

Decreased expression (100):
HSP90B1, CD55, HSPA5, PDE4D, IGFBP3, FN1, FNDC3B, TRIO, RAB1A, ITPR1, GRB10, LOX, PSD3, GOLGA4, GPC6, RBM39, DLG1, RAI14, ARIH1, HMGA2, KDM2A, CANX, DPYD, SOD2, SEC31A,
ABL2, AKAP12, LMAN1, TAS2R14, HERC4, ZSWIM6, NCOA7, EXT1, DST, MAP1B, CSGALNACT1, IQGAP1, FAM20C, OXSR1, DSCAM, GLCCI1, HDLBP, USP34, SLC5A3, KYNU, ABCA1, JMJD1C, PDLIM5, CAMK1D, RABGEF1,
SEMA3A, EHBP1, MEF2A, SEC24A, PTGS2, UBR5, MRPS6, AGAP1, RAD51B, PTMA, VCL, SERPINE2, NEDD4L, ANKRD28, AOPEP, DDIT3, MON2, ASH1L, P4HB, UBE2H, NF1, EDIL3, ERO1A, TFPI, ARID4B,
AHNAK, FBXO11, COPA, MORF4L2, ZEB2, SRP54, SRGAP1, BLZF1, SOS1, NHS, ZNF804A, HNRNPC, RAP1B, SYT1, GFPT1, LHFPL2, SIPA1L1, ADD3, SCD, FNIP1, GREB1L, NTN4, EPS8, TTC3, NPEPPS
